# A549 FLLL32 10UM 24H

Organism: Homo sapiens
Source: Enrichr library Sciplex Drug Perturbation Signatures 2025
Set type: genes differentially expressed after treatment with a drug or compound
Resource: https://jaspar.elixir.no/

Up-regulated or higher (500):
TBL1XR1, RPL35, RABL6, MPG, UBL4A, MESD, GNB1, HSPA4, LMAN2, RBL1, TRIM28, ZXDC, DYNC1H1, ALDH3A2, UBTF, GPAT3, RSL24D1, SPTLC2, RNF111, RNASEK, CRK, PHB1, PCNX2, SFSWAP, GCLM,
EIF5B, SLTM, HMOX1, SUGP2, TGFB1, FTH1, ACSL3, RPS10, NSMCE1, KDM5A, DNAJC2, HSP90AB1, RPS3, RPS19, GTF3C1, CDK5RAP2, MUSK, ECH1, BAX, SACK1H, TRIM16, RPS2, FNBP4, ZMYND8, SSR1,
LY6E, SFTPA2, PSMD7, RPS6KC1, TMBIM6, SEC23A, DMTF1, RBM20, PRKCA, DHRS3, ITGAV, ARHGAP21, GART, CAP1, CAPNS1, ATP2A2, TRIM56, IER3, RPL19, PON3, APLP2, VDAC2, SCMH1, TIMM23, ATP1A4,
GPRC5A, VPS72, TOR1AIP1, WWTR1, WASF2, CTSD, CD63, PPHLN1, GRIN2D, TMUB1, ARHGAP24, ITPA, ADD1, CEMIP, SLC27A4, USP40, PRAG1, IFFO2, RAD23B, TSR1, TLE1, ANO10, GPS2, FRK, GULP1,
WDR27, IMMP2L, VPS54, NQO2, HSPH1, CBR1, RBFOX2, ZNF12, EIF3B, ALDH3A1, RPS17, KYNU, PEX14, SMARCA4, CDC25B, TRIM44, E2F3, AGPAT5, FEZ2, NRP2, ABCC2, PPP2R3C, NQO1, TBC1D14, AKR1C2,
SCAMP1, RAB7A, RBM12B, ATP6V0A1, HDAC4, SLC35F3, CYB561, GPS1, HGS, OGDH, KDM5C, SIL1, SEPHS2, SLC7A5, NAV3, ADAM17, CDC42BPB, HIPK2, RNF149, ZNF367, NUCB1, SH3GL1, LRPAP1, EMC7, S100A6,
DDX52, ETFA, PFKP, CTTN, RRBP1, AP2M1, TNRC6A, ABRAXAS2, NOP56, NUDT5, S100A4, VOPP1, ITPR3, NDUFB10, MVP, MRPL30, AKR1C1, CCT4, GNAQ, TPX2, RPL7A, DSPP, LOC112694756, FAT1, COP1,
LRCH1, LDHA, HMGA1, NR2C2, PSMB5, RNF220, PHF14, PRKCI, DDX3X, STAT1, RPL27A, HSP90B1, VEZT, ANO6, CLHC1, PHACTR2, CPEB4, IL18, RPL4, FAU, PRRC2C, RPLP2, TOP2B, XPO5, TRIML2,
DENND5A, RACK1, PSMD8, CYP4F11, RPL39, FTSJ3, HADHA, MAP1B, NRIP1, ROBO1, PKN1, EEF1A2, RPS16, COX6B1, ELAVL1, NDUFAF2, RBFOX3, URI1, WDFY3, H3-3B, SBNO1, DNAJA1, RPL31, RPS12, RPS6KA3,
RPL15, VCP, COX4I1, PPTC7, PLS1, ECI1, EDF1, GPHN, ACTG1, AKT2, CALR, KRT18, SEPTIN10, TUBA1B, SLC19A1, ZC3H3, MRPS27, SP3, POLR2E, SMC4, PDPR, TM7SF3, PRDX4, PILRB, NOP2,
TBC1D9, NDUFB11, RPL23A, ABTB3, RPS29, AGFG1, KDM2A, POLR2D, RBBP5, DEGS1, NUCKS1, TAGLN2, CSNK2A2, GNA12, BLVRB, UBQLN1, EIF2B3, PVR, IL6ST, ADAM15, KRT7, POU2F1, NAA50, ANKRD11, ARPP19,
RNF24, CALM2, TANGO6, HSPB1, CSTF3, RTF2, NCOA3, PRRC2B, ALDH1A1, PANK3, RBM42, NUP214, CPSF3, EIF4E2, DCUN1D4, PMS1, GSTP1, NDUFS8, SLC1A5, KPNB1, OSBPL6, FTL, LRRC59, MXI1, CLMN,
FBXW7, RPL13A, ROCK2, GSTO1, CDPF1, CCNI, AKR1B10, PCYOX1, RAB10, KAT6A, CBX5, ENO1, ITGB5, PCSK6, HARS1, PKM, SACS, MAGED1, WASHC2A, RTN4, HKDC1, ABL2, CATSPERG, C1QBP, TOR1AIP2,
UBASH3B, MLH3, MAP2K2, GUSB, STAU1, FANCA, RAP1GDS1, RPS27, CTSL, SSR3, RPL12, ST13, RAB2A, ATXN7L1, DNAAF9, HUWE1, CLPX, NCAPD2, KEAP1, TMEM223, BABAM2, COASY, SZRD1, SLC25A5, STIP1,
NT5C3A, COL5A2, RPSA, PTRH2, RPLP1, RPL27, HDHD3, PUM1, ZNF611, DENND4C, BIRC6, LRIF1, UGGT2, MRPL13, EIF3G, ADNP, PRKD1, LIMD1, MRPS34, TESC, UBB, TCF7L1, SLC39A11, RBMX, DDB2,
BSG, RPL18, SLFN5, ARHGAP10, SQSTM1, DDX39B, TPI1, KPNA4, EIF3H, DCBLD2, TXN2, NCKAP1, EIF3J, DOK7, EIF6, LMNA, ARB2A, PDIA3, GPX2, NIPBL, CANX, CHD4, RPS20, RPLP0, MOSMO,
PPP4R3B, YTHDF3, USP49, ABCG2, FLOT2, TXNRD1, CD81, YWHAQ, HSP90AA1, GNPDA1, GCC2, NHSL1, FLNB, GAPDH, QSOX2, FKBP4, LZIC, RPL32, RPS27L, CXXC1, CEBPZOS, DCAKD, PFN1, ABL1, WAPL,
LRP10, CCT3, TBCA, CBR4, POTEF, FAM222B, ACBD6, COA1, SFT2D2, AKR1C3, ASB9, MAPK14, MAML3, SPTBN1, XPR1, TAF3, KRT8, PLCH1, RPS4X, CLU, GMPS, PARPBP, NAP1L4, CHN1, ANKMY2,
NSA2, PAK4, ANXA1, CDK6, GTF2H3, YY1, UQCRQ, SLC48A1, MARCHF7, COX8A, MACROD1, RPS8, NECTIN2, TNFRSF21, CCNJL, ANXA2, RPL5, DGKG, RPS9, AHCTF1, PRKAA1, GDE1, TCF7L2, SCGB2B2, SYNGR2,
GLIS3, SEC22A, PALS2, SSBP4, CPPED1, DPYSL2, PTPRM, DDX56, HNRNPU, DLGAP3, PSMB7, EIPR1, WNK1, NRCAM, PTBP3, VKORC1L1, HINT1, CCND3, SLC7A11, SETX, DNM1, MTPN, FXYD5, PLP2, MBD4

Down-regulated or lower (496):
SLC23A1, CSGALNACT1, UBE3C, GPCPD1, TACC2, TNFRSF10A, WIPF1, NDUFS1, CA12, UNK, HIP1, PRICKLE2, DIAPH2, POC1B, PTPN12, PRPSAP2, DENND4A, PDS5A, ALDH7A1, RBM6, VPS13C, ZSWIM5, HERC4, THRB, SPOP,
SINHCAF, UTP18, TMEM131, XRRA1, GABRB3, MAP4K3, KDM6A, ANKFY1, CENPF, ZNF280D, BRWD1, MED12, IL15, DSCAM, GPR39, FGG, PNPT1, CAMK1D, BAZ2B, EPB41L1, BCAS3, LRMDA, MTDH, TRA2A, NCOA7,
SOS2, RBL2, TBC1D8, VPS45, PTPN4, POLA1, ARHGEF28, MED13L, GPC6, NOVA1, CADM2, NEO1, PHF21A, PAWR, PDE7B, ZNF518A, ADGRG6, ITGA2, CRACD, PDE8A, ARID4B, FN1, ARHGAP42, RPL38, PTGR1,
NFAT5, OSBPL10, TTC8, XIAP, RC3H2, NOL10, ATRN, UBR3, FNDC3B, KMT5B, RILPL1, DUSP16, NDEL1, RNF19A, MKI67, PTGES3, NSD3, SNX29, HOMER2, EPS8, SREBF2, ARID1B, WWOX, COL4A3, RASA2,
SMIM14, QSER1, THSD7A, MUC5B, TTC28, RANBP10, TUBGCP5, ANXA4, LRRFIP1, TUBD1, RCOR1, VCAN, DSCAML1, STAT5B, IGFBP3, CEP112, PI4KA, ITFG1, SREBF1, IGSF11, LARGE1, YIPF4, PDE3A, CPNE4, PLOD2,
PIK3CB, CRLS1, APP, UBE2R2, MYO10, HNRNPC, GRAMD1A, SEC11A, LRRFIP2, DAND5, TMEM65, MACROD2, GOLGA4, BOD1L1, PRR14L, CLTA, AKAP10, TLN1, PCDH9, CRIM1, CSPP1, PHGDH, LGR4, KIF14, BCL2L1,
BTBD7, P4HB, ZNF207, MTUS1, MRPL33, PDE10A, B4GALT1, FMNL2, CLASP2, CUX1, ASCC3, TMTC2, TAOK3, PKP4, TOM1L2, SERPINA2, RRAS2, CAMK2D, FYCO1, PPP1R21, RBBP8, FBXL17, PTK2, ETF1, TMOD3,
PLD5, MDFIC, TOP1, SH3D19, PUM2, R3HDM1, N4BP2L2, ZNF652, TAOK1, ARHGEF11, PHF20, MUC5AC, KIAA1958, ZNF609, PLCB4, JMJD1C, SMAD2, SYT17, VSIG10, KLF12, EZR, LARP4B, SIK3, STXBP4, NUP160,
AQR, EPN2, GOSR1, SCRN1, MSN, MYO18A, CLIP1, PDE4D, RAB3GAP1, TFPI, NFIA, CDC42EP4, S100PBP, CNTNAP3B, CDC27, RNF145, USP32, SRSF4, LPP, ELMO1, EIF2AK3, SND1, CDR2, EXT1, PDK4,
NSRP1, USP34, TTC17, NRG1, CACNA2D1, TGFBI, SRRM2, BLTP1, SLC22A3, DHDDS, SLC41A2, RNF13, UBE3D, CHD9, PPP1R12B, RNPS1, HMGCS1, CACNB2, KLF6, PMEPA1, CACNG8, ATXN10, THSD4, NINL, XRN1,
KLHL5, UGGT1, CD38, TCF12, ELP5, MBOAT2, SLC4A4, ABTB2, ATXN1, FAM107B, ERC1, GALNT1, FBXW11, PRKDC, ARHGEF12, ERRFI1, DENND5B, PPM1H, CACNA1D, USP47, WDR44, ZSWIM6, SOCS6, COMMD1, ABCC1,
MLLT10, ACACA, FRYL, QKI, SIPA1L3, ANKRD44, STK10, GATAD2B, HIF1A, LGALS12, TBC1D5, FHIT, RASAL2, NPTN, IWS1, USP3, SEZ6L2, RALGAPA1, IPO11, SMARCC1, POLR1B, MICU1, GIPC1, ARHGAP18, TACC1,
SEPTIN9, RICTOR, PPP2R5E, NRDC, PARG, RAPH1, DDX18, GAREM1, ZFYVE9, SEPTIN6, GOLM1, UGDH, HDLBP, ANK3, SPG11, ASPHD1, NEDD4L, PATJ, NCOR1, PARD3, CCSER2, PDIA5, VAV3, STAT3, PRPF8,
TMC5, VPS50, RABGAP1, ALCAM, BMPR2, FOXP1, DNAJC1, KHDRBS1, NSMCE2, SMCHD1, ABCC4, GALM, BICC1, FBXL20, GLS2, USP36, FRMD3, USP53, SSH2, BICD1, VMP1, NIPSNAP2, TARBP1, TNS3, BRWD3,
ZNF236, AFG2A, RAD21, TP63, LCLAT1, ELL2, CENPP, ITGB1, PLEKHH2, HECTD4, DHX34, GSR, PPIB, TMEM87A, PSME3IP1, KHDC4, FCGBP, TANC2, SERINC5, ZFAND3, TM9SF3, SPAG9, EHBP1, TTLL10, SLC12A2,
CLSTN1, TTBK2, USP25, PCDHB16, YAP1, EP300, BPTF, PLA2G4A, ERBIN, TAF15, MYO5C, RNF213, TRIM37, SUCLG2, TRIO, FUT8, GNE, ARHGAP11B, ARHGAP12, MAP7, IBTK, SHMT1, MCU, SH3PXD2B, ANKIB1,
ATXN2, RBM23, NUB1, TSG101, FBXO11, ZFC3H1, ITSN1, PTPRJ, MAP4, TLK1, VIM, AGO3, VPS53, PARD3B, LPGAT1, SUMF1, MPHOSPH10, FGB, LNX1, DOCK5, KMT2C, PTBP2, NBEAL1, AMBRA1, IFT43,
PABPC1, LTBP1, RBM39, TRAPPC9, PM20D1, FGA, CD55, BRIP1, MCFD2, KIF21A, DHX29, GRAMD1B, RBM15, DAPK1, OSBPL9, ASAP1, ACTN4, DMXL2, CYFIP1, APBB2, ITGB4, GLG1, STRN3, CNTN1, SYNE2,
ELF3, SMURF2, AGR2, LITAF, LRP5, SLC25A43, MLXIP, UBR5, RAP1GAP2, C5, PON2, CALCOCO2, CEACAM6, AKT3, BMPR1B, EEF2K, ARL15, PCED1B, ERC2, ATP9A, CNKSR2, PDLIM5, EDN1, PTPRK, PHLDB2,
EPB41L4A, ST3GAL3, MORF4L2, VPS13B, SESTD1, THOC2, TRAM1, SYT1, TAF2, UBE4B, MGST1, UPF3B, BASP1, RAB1A, ABCC3, MPRIP, RHPN2, WDR70, DPY19L1, KANSL1, AOPEP
